Organism: Homo sapiens
Source: Harmonizome dataset NIBR DRUG-seq U2OS MoA Box Gene Expression Profiles
Set type: drug perturbation
Association: gene-drug perturbation associations by differential expression of gene following drug perturbation
Measurement: gene expression by RNA-seq

Decreased expression (7):
PPDPF, ZNF740, MYL6, MAGED1, CDC20, RBPJ, RPL11

Gene set: AB-87-LJ34_0.01uM
Dose=0.01uM, (Z)-3-(5-((5-(4-nitrophenyl)furan-2-yl)methylene)-4-oxo-2-thioxothiazolidin-3-yl)propanoic acid targeting KRAS, AXIN1 (Novartis, 1641056)
Link: https://pubchem.ncbi.nlm.nih.gov/compound/1641056
